Gene list: PLEC
Species: Homo sapiens
Database: Harmonizome dataset CM4AI KOLF21J CRISPRi Gene Perturbation Atlas
Description: plectin. Plectin is a prominent member of an important family of structurally and in part functionally related proteins, termed plakins or cytolinkers, that are capable of interlinking different elements of the cytoskeleton. Plakins, with their multi-domain structure and enormous size, not only play crucial roles in maintaining cell and tissue integrity and orchestrating dynamic changes in cytoarchitecture and cell shape, but also serve as scaffolding platforms for the assembly, positioning, and regulation of signaling complexes (reviewed in PMID: 9701547, 11854008, and 17499243). Plectin is expressed as several protein isoforms in a wide range of cell types and tissues from a single gene located on chromosome 8 in humans (PMID: 8633055, 8698233). Until 2010, this locus was named plectin 1 (symbol PLEC1 in human; Plec1 in mouse and rat) and the gene product had been referred to as "hemidesmosomal protein 1" or "plectin 1, intermediate filament binding 500kDa". These names were superseded by plectin. The plectin gene locus in mouse on chromosome 15 has been analyzed in detail (PMID: 10556294, 14559777), revealing a genomic exon-intron organization with well over 40 exons spanning over 62 kb and an unusual 5' transcript complexity of plectin isoforms. Eleven exons (1-1j) have been identified that alternatively splice directly into a common exon 2 which is the first exon to encode plectin's highly conserved actin binding domain (ABD). Three additional exons (-1, 0a, and 0) splice into an alternative first coding exon (1c), and two additional exons (2alpha and 3alpha) are optionally spliced within the exons encoding the acting binding domain (exons 2-8). Analysis of the human locus has identified eight of the eleven alternative 5' exons found in mouse and rat (PMID: 14672974); exons 1i, 1j and 1h have not been confirmed in human. Furthermore, isoforms lacking the central rod domain encoded by exon 31 have been detected in mouse (PMID:10556294), rat (PMID: 9177781), and human (PMID: 11441066, 10780662, 20052759). The short alternative amino-terminal sequences encoded by the different first exons direct the targeting of the various isoforms to distinct subcellular locations (PMID: 14559777). As the expression of specific plectin isoforms was found to be dependent on cell type (tissue) and stage of development (PMID: 10556294, 12542521, 17389230) it appears that each cell type (tissue) contains a unique set (proportion and composition) of plectin isoforms, as if custom-made for specific requirements of the particular cells. Concordantly, individual isoforms were found to carry out distinct and specific functions (PMID: 14559777, 12542521, 18541706). In 1996, a number of groups reported that patients suffering from epidermolysis bullosa simplex with muscular dystrophy (EBS-MD) lacked plectin expression in skin and muscle tissues due to defects in the plectin gene (PMID: 8698233, 8941634, 8636409, 8894687, 8696340). Two other subtypes of plectin-related EBS have been described: EBS-pyloric atresia (PA) and EBS-Ogna. For reviews of plectin-related diseases see PMID: 15810881, 19945614. Mutations in the plectin gene related to human diseases should be named based on the position in NM_000445 (variant 1, isoform 1c), unless the mutation is located within one of the other alternative first exons, in which case the position in the respective Reference Sequence should be used. [provided by RefSeq, Aug 2011] (NCBI Entrez Gene Database, 5339)
Set type: gene perturbation
Association: gene-gene perturbation associations by differential expression of gene A following perturbation of gene B
Measurement: gene expression by RNA-seq

Increased expression (219):
CCDC116, SOX18, ADTRP, SLC25A41, SKOR2, LRRC52, DSG3, SSMEM1, RSPO3, SLC30A4, CAMP, CELF3, TMEM212, COX4I2, CD5, NAPSA, FGF21, MAP3K7CL, FGD2, GPR55, SDR9C7, CCL3L3, GYPB, SPINK14, B3GNT8,
BHMT2, CORO6, AIPL1, SPACA7, PRR22, SPAG8, FAM9B, PNOC, OCSTAMP, SHCBP1L, ADAMTSL5, NOTUM, ZNF556, GNAT1, GMFG, UBA7, SLC28A3, ACVRL1, ZNF804B, NTRK2, FAM90A12, CCN3, VSIR, STYXL2, HAO2,
ZNF728, ROPN1B, AVPR1B, CD300LF, PNLIPRP3, ASDURF, MYOCOS, ZC3H11C, SPDYE8, TMDD1, LOC124906010, H4C14, CFAP299, GARIN6, MINAR2, PLAAT4, ADGRG7, RCVRN, SLC45A2, TLR7, MSX1, COXFA4L2, MAGEB3, GGT6, ACTL10,
CD300LG, CES1, TCF25, EXOC3L1, FMOD, MLN, HR, GC, CFC1, LY6K, ARL14EPL, SDR16C5, CNTN6, SLC22A16, LRRC43, APOC2, MAB21L2, TRIM50, URAD, EVPLL, IL40, KCNN4, COMP, NIPAL4, F2RL3,
DUOX2, ARHGAP20, RGS13, KCNA6, CLDN34, SERPINB11, GRK7, BTNL3, PRSS3, CYP26B1, CH25H, SIAH3, TRIM7, SERPINB7, SERPINB5, IL25, FCER1G, PDK4, GSDMC, PHOX2A, HIGD2B, PENK, MARS2, PLA1A, DMRTA2,
VSTM1, LY96, SLC17A8, TF, TPPP3, GFRAL, ART1, TP53INP2, WFDC10A, TBPL2, PDCD1, MMP13, CRB1, COL22A1, GH1, FGF16, ACKR2, FUT5, GHRH, POTEF, APOD, PRG2, KRT3, GP1BA, NXF2,
GALNT15, ASAH2, TAS2R46, FOLH1, AREG, ANKRD7, TGOLN2, PCSK9, GRIN1, MOGAT3, TUBA8, TRPV3, CDH9, VPS26C, FNDC4, SLC16A2, ATP6V0B, KLRG1, CEMIP2, GKAP1, CYB561D2, BRD3, RAP1GAP2, COL2A1, GSS,
MAT2B, SLC6A13, TRIOBP, MRM2, PLPP4, ANO3, CFAP68, ESPNL, ADA2, TMPRSS9, COMMD4, SLC9C1, MTX3, TMEM254, SLC35D3, KCNRG, GRIN2C, ARHGAP17, BICRA, TIMP3, MUS81, HSPA12B, TMC1, LIN7B, TNKS,
NMNAT2, PIGV, WWP2, CD47, FTSJ3, CCKBR, INO80B, PARD6A, SH3BP4, RAB3A, MMP14, LATS1, SLC31A2, BDH1, PLAGL1, IMPDH2, SPECC1, CLN3, FHIP1A

Decreased expression (109):
- DUSP29 (dual specificity phosphatase 29)
- RSAD2 (radical S-adenosyl methionine domain containing 2)
- PCDHGB1 (protocadherin gamma subfamily B, 1)
- CACNA1F (calcium voltage-gated channel subunit alpha1 F)
- VAX2 (ventral anterior homeobox 2)
- CPO (carboxypeptidase O)
- ASB12 (ankyrin repeat and SOCS box containing 12)
- FAM221B (family with sequence similarity 221 member B)
- ADGB (androglobin)
- PTGER4 (prostaglandin E receptor 4)
- MYL7 (myosin light chain 7)
- CHRNA10 (cholinergic receptor nicotinic alpha 10 subunit)
- ARSH (arylsulfatase family member H)
- F2 (coagulation factor II, thrombin)
- LPA (lipoprotein(a))
- RAB7B (RAB7B, member RAS oncogene family)
- ERN2 (endoplasmic reticulum to nucleus signaling 2)
- UPB1 (beta-ureidopropionase 1)
- SLC25A4 (solute carrier family 25 member 4)
- HLA-G (major histocompatibility complex, class I, G)
- UBXN10 (UBX domain protein 10)
- XKR3 (XK related 3)
- TACR2 (tachykinin receptor 2)
- CATSPER3 (cation channel sperm associated 3)
- CYP2F1 (cytochrome P450 family 2 subfamily F member 1)
- AGXT2 (alanine--glyoxylate aminotransferase 2)
- GNLY (granulysin)
- PIH1D2 (PIH1 domain containing 2)
- LHFPL7 (LHFPL tetraspan subfamily member 7)
- IL4I1 (interleukin 4 induced 1)
- IRGM (immunity related GTPase M)
- TEX101 (testis expressed 101)
- ANXA9 (annexin A9)
- CNOT6 (CCR4-NOT transcription complex subunit 6)
- VENTX (VENT homeobox)
- RASSF5 (Ras association domain family member 5)
- CARHSP1 (calcium regulated heat stable protein 1)
- ZNF385C (zinc finger protein 385C)
- EXOC3L2 (exocyst complex component 3 like 2)
- ITPK1 (inositol-tetrakisphosphate 1-kinase)
- TRAPPC10 (trafficking protein particle complex subunit 10)
- SEZ6 (seizure related 6 homolog)
- TRDN (triadin)
- CDX4 (caudal type homeobox 4)
- ZSCAN5A (zinc finger and SCAN domain containing 5A)
- ARL1 (ARF like GTPase 1)
- ZNF48 (zinc finger protein 48)
- BTBD7 (BTB domain containing 7)
- THSD7A (thrombospondin type 1 domain containing 7A)
- MTERF4 (mitochondrial transcription termination factor 4)
- NDUFA2 (NADH:ubiquinone oxidoreductase subunit A2)
- ZNF532 (zinc finger protein 532)
- MAP3K13 (mitogen-activated protein kinase kinase kinase 13)
- MED7 (mediator complex subunit 7)
- STX19 (syntaxin 19)
- FANCD2OS (FANCD2 opposite strand)
- CCNE1 (cyclin E1)
- ZNF440 (zinc finger protein 440)
- JOSD1 (Josephin domain containing 1)
- LDB2 (LIM domain binding 2)
- MLEC (malectin)
- RASGEF1C (RasGEF domain family member 1C)
- TM9SF3 (transmembrane 9 superfamily member 3)
- SRP54 (signal recognition particle 54)
- TRIM39 (tripartite motif containing 39)
- CYFIP1 (cytoplasmic FMR1 interacting protein 1)
- PTBP3 (polypyrimidine tract binding protein 3)
- PLD2 (phospholipase D2)
- FETUB (fetuin B)
- ZNF316 (zinc finger protein 316)
- CLIC2 (CLIC family member 2)
- BAIAP3 (BAI1 associated protein 3)
- DEGS2 (delta 4-desaturase, sphingolipid 2)
- CD36 (CD36 molecule (CD36 blood group))
- TRAP1 (TNF receptor associated protein 1)
- SLC2A10 (solute carrier family 2 member 10)
- CUL5 (cullin 5)
- TCF12 (transcription factor 12)
- ZNF449 (zinc finger protein 449)
- ZNF286A (zinc finger protein 286A)
- PLA2G7 (phospholipase A2 group VII)
- LDAH (lipid droplet associated hydrolase)
- INTS4 (integrator complex subunit 4)
- NRXN2 (neurexin 2)
- ZNF343 (zinc finger protein 343)
- CLCN3 (Cl-/H+ antiporter 3)
- CFAP141 (cilia and flagella associated protein 141)
- BNIP3L (BCL2 interacting protein 3 like)
- A1CF (APOBEC1 complementation factor)
- ENTPD1 (ectonucleoside triphosphate diphosphohydrolase 1)
- PTPRB (protein tyrosine phosphatase receptor type B)
- NAT16 (N-acetyltransferase 16 (putative))
- DERL3 (derlin 3)
- MTARC2 (mitochondrial amidoxime reducing component 2)
- STK4 (serine/threonine kinase 4)
- GRTP1 (growth hormone regulated TBC protein 1)
- PPP1R1C (protein phosphatase 1 regulatory inhibitor subunit 1C)
- STAT5A (signal transducer and activator of transcription 5A)
- ASPHD1 (aspartate beta-hydroxylase domain containing 1)
- JAM3 (junctional adhesion molecule 3)
- TTLL7 (tubulin tyrosine ligase like 7)
- ADAMTSL4 (ADAMTS like 4)
- DYNC2I2 (dynein 2 intermediate chain 2)
- CTSH (cathepsin H)
- IMP4 (IMP U3 small nucleolar ribonucleoprotein 4)
- KMT2C (lysine methyltransferase 2C)
- FOXJ3 (forkhead box J3)
- FAM133A (family with sequence similarity 133 member A)
- CFAP298 (cilia and flagella associated protein 298)
